Gene list: MMP27
Species: Homo sapiens
Database: Harmonizome dataset LINCS L1000 CMAP CRISPR Knockout Consensus Signatures
Description: matrix metallopeptidase 27. Proteins of the matrix metalloproteinase (MMP) family are involved in the breakdown of extracellular matrix in normal physiological processes, such as embryonic development, reproduction, and tissue remodeling, as well as in disease processes, such as arthritis and metastasis. Most MMP's are secreted as inactive proproteins which are activated when cleaved by extracellular proteinases. [provided by RefSeq, Jul 2008] (NCBI Entrez Gene Database, 64066)
Link: https://ncbi.nlm.nih.gov/gene/64066
Set type: gene perturbation
Association: gene-gene associations by differential expression of gene A following perturbation of gene B
Measurement: gene expression by L1000 assay

Increased expression (249):
S100A9, FABP4, S100A8, RGCC, IDO1, ACKR3, MGLL, C1QB, ADIRF, C1QA, PRDX2, PPL, GRB7, SLIT2, CD163, TOX3, LIMCH1, RARRES2, SERPINB5, GREM1, CD40, DOCK9, INHBB, MFAP5, PDZD2,
MET, VWF, VSIG4, HSD17B2, CHI3L1, ANO1, CPE, ANXA3, CXCR4, MS4A4A, CXCL10, ROBO1, SLCO4A1, ARNT2, G0S2, SOWAHC, GBP2, HOXB2, HNMT, CTSZ, CD14, XIC, CD36, DNAJA3, GABRE,
TENT4A, GAREM1, TIMP3, CAV2, RTN2, TMEM204, ACSL1, TRIM29, TPBG, LOX, MECOM, HCRT, ORC1, KRT17, CCL4, FUT1, AZGP1, RAPGEF5, CXCL9, SEPTIN10, F3, ADIPOQ, KCNK3, NEAT1, PLEKHM1,
ORM1, MMP2, MAGEA3, HSD17B6, KRT7, NIT1, FLT1, SLC38A1, TFR2, AREG, FCGR3B, PCDH17, FGFR2, TMEM45A, MNDA, NUPR1, ALB, CDCP1, PPARG, EXT1, PDE2A, CXCL11, FBN1, TCN1, PEA15,
RPL10, CHN1, CD55, MAFB, KCNN4, CP, PCSK6, ANXA10, PHACTR2, C4BPA, BRD4, ANKS1A, EFEMP1, DEPP1, MCOLN1, RNASE1, SDC2, S100A12, SERPINA1, TMSB15A, LEPROT, SLC6A8, DHRS3, ALOX5, LAMB3,
CLC, CPB2, PSCA, HOXB6, CAMK2N1, LYPD3, FST, WSB1, CFH, DDR2, DPYD, NAV2, ACADVL, MMP10, FBLN1, FOXF1, APOL1, ADIPOR2, MEST, ASPH, SLC16A2, GBA1LP, SEMA3C, CAV1, BST2,
SLC15A3, LMAN1, TFRC, SLC31A2, UAP1, S100P, FIS1, DST, TESK1, DDX3X, MSR1, BCL2L2, GLUL, MAF, COL15A1, ADM, SDC1, ZNF395, TMEM127, TSC22D2, ADAM9, TMEM176B, SAP30, PLBD1, PID1,
CYP4B1, CAMKK2, CEACAM6, FPR1, TYMP, GBP1, ZCCHC2, RPS6KA2, ADGRL4, GPNMB, IRS1, RB1, CRABP2, GPATCH8, DAP, BHMT2, NMU, KLF7, SERPING1, ASAP2, LRIG1, CDK5RAP3, CA2, PRKAR2B, TGM2,
FADS3, DEFA4, PDLIM4, AMIGO2, PLXNA1, SMARCC2, EGR2, PFDN2, CLU, SLTM, SHOX2, OSBPL10, S100A4, CLEC3B, KMT2A, SNAI2, F5, JMJD6, REXO2, RIN2, IL7R, ARHGEF12, MIR22HG, SLC2A1, LRP5,
ABCG1, SDC3, ATP2A3, C1R, LITAF, ABLIM3, C4BPB, SHB, CCL8, CFHR2, CSF2RB, SERF2, CTNNAL1, PLAT, LYZ, CDKN2A, S100A2, RC3H2, MOCOS, QKI, PBX1, RND3, BHLHE41, BIK

Decreased expression (250):
CHP1, TFPI2, KCNJ16, SNAP25, FABP7, CRIP1, RPS4Y1, PRR7, SVIL, MEF2C, FCGBP, DES, PNMA2, S100A10, RETREG1, WFDC2, CLCA1, PRUNE2, PTGDS, LGALS1, LGALS3, STEAP1, CA12, COCH, TNNC1,
HOPX, TSPYL5, BCHE, UCHL1, KBTBD11, LAMC1, SRPX, SLC15A2, CTH, CYTL1, BIN1, LGALS2, GLDC, PDE4D, CKM, CGRRF1, FAM171A1, ITM2C, STK10, ACTA1, ANXA6, COG2, MNAT1, MYL1, RHOB,
SLC47A1, LAMP5, CRYM, EIF1AY, NPC2, MARCKSL1, OAT, CAPN3, BATF3, IL2RG, TNNC2, MLF1, COL9A3, PDLIM3, DAPK1, HACD1, NAT1, ITM2A, SEL1L3, CASP10, GREB1, ELF3, ACTN2, CXCL5, IFITM1,
ADD3, AGT, RRAS2, DDX11, TSNAX, SLC4A4, RORA, JPT1, SH3BGR, EMX2, MAP2K6, SLC67A1, SMOX, RPP40, KLHL41, GRB14, GGH, SYNE3, ALDH3A1, ENO3, PELI2, SIGIRR, SORBS3, SDHAF3, B4GALT6,
RUBCNL, AKAP7, SCN3A, CHRNA1, AKAP12, ARHGAP26, CDH1, RNH1, PON2, COL2A1, MYBPC1, SMPX, TTN, CHKB, CLEC11A, FAS, TSPAN8, PBLD, AMACR, PRKCA, SRC, RBM47, CD48, SLC27A2, TNFRSF10B,
ACSF2, SATB2, AHCY, KCNN2, DPEP1, MALL, FABP1, ABCG2, SLC39A4, IFI27, GNG7, XPO7, CCNG1, GLB1L2, TKTL1, IFITM2, SELL, RNASET2, NRGN, SMYD3, MT1F, VWA5A, CCND2, CYBA, IL6R,
FLRT3, PCCA, DPH5, DSG1, CSTA, NR0B1, SIRT3, NDN, BPHL, KDM5D, HEXB, PCSK1N, SLC16A4, VGF, MAGED1, CSRP3, TCEAL2, LCN2, PRPF4, RCAN1, PARM1, DYRK4, MYH3, HERPUD1, HMGCS1,
SPINK2, PCDH9, SPINT2, SLN, LORICRIN, UGT2A3, POPDC3, GALC, NID2, HERC5, TDRD7, KRT1, MYL11, DIRAS3, GMFB, FKBP3, RAMP1, MYOZ2, GGT1, TNNI1, RGS20, CALML4, CCNF, PENK, ZG16,
CDH10, QPCT, UGT2B17, FAR2, CAPG, SALL1, SERPINA3, SPON1, ADGRE1, HSPA2, NSG1, HAVCR1, SULT1B1, ARHGEF9, ATP2A1, MXRA7, CTNNB1, PLGRKT, CST3, CCNB1IP1, F12, WT1, MYL2, ASB9, USH1C,
ME1, MSLN, BBOX1, DNTT, GSPT2, REG1A, RHOC, AMZ2, ADGRG6, SLC26A3, LACTB2, LAT2, LYRM1, PAMR1, NRIP3, CXCL3, KLF2, CYCS, TOR1AIP1, AMPD1, ATP5MJ, SPARC, PLA2G2A, HOMER2, NUDT11
